Organism: Rattus norvegicus
Source: Enrichr library DrugMatrix
Set type: genes differentially expressed in rat or human cells and tissues after a compound
Resource: https://ntp.niehs.nih.gov/drugmatrix/

Up-regulated or higher (311):
Rnaset2, Pmvk, Rarres2, Ccl6, Amfr, Msrb1, Pitpnb, Nob1, Apoa2, Stard10, Cuta, Anapc5, F10, Atp5f1c, Cic, Cars1, Pkp2, Atp6v1c1, Ppcs, Serpina3n, Usp3, Nupr1, Apoa1, Alad, RGD1563521,
Tmem214, Tsku, Psmd4, Pxmp2, Ube2g2, Gadd45gip1, Eef1b2, Prodh2, Cfap20, Ctsf, Etf1, Rps10, Egfr, Eif4ebp1, Gc, Tmem205, Cdip1, Ndufb7, Rps11, Bnip3l, Apcs, Psmb7, Rrp7a, Fetub, Cops4,
Yipf1, Plbd2, Mif, Ldhal1, Mxd4, Urod, Trak1, Rrbp1, Acads, Cd74, Smap2, Dnpep, Mrps12, Akr7a3, Emc3, Ntmt1, Ip6k1, Tmem150a, Tmed9, Gck, Alb, Plekhf1, RGD1561181, Sdc2, Lypla2,
Pacc1, Plpp3, Tubb4b, Son, Banf1, Agt, Pgcka1, Tacr1, Abhd2, Sod1, Psmc4, Gbe1, Fabp1, C1qb, Lamp1, Pabir1, Ddc, Ndufa3, Adora3, Yars1, Trappc5, Eif3g, Mpst, Herpud1, Naxd,
Chchd3, Kcna2, Cideb, Mtdh, Glul, Tgm2, Ppp1ca, Hmga2, Nop53, Tob2, Rack1, Mrpl43, C1qa, Cdc42ep4, Ubl3, C1qc, Retsat, Rps3a, Pfdn1, Col18a1, Slc22a18, Mrpl28, Ctsl, Rps19, Mrpl30,
Itih3, Prr13, Fam162a, Cyp2c6, Gabarap, Dynll2, S100a16, Apoa5, Mrps35, Uqcc2, Irak1, LOC100125365, Mpnd, Rps17, Timm13, Mecr, Enc1, Atp13a1, Tgoln2, As3mt, Gstt3, Tyrobp, Eef2, LOC366772, Isca2,
Slc22a1, Ndufb8, Ythdf1, Fcgrt, Abcb11, Rbp1, Prelid1, Pemt, Tagln2, Khk, Dnajc15, Rps20, Mpp1, Bud31, Copz1, Nomo1, Ninj1, C13h1orf115, Clta, Rhog, Tmem97, Psmb4, Kctd6, Ndufs7, Haao,
Popdc2, Lman1, Mmp2, Bach1, Rpl39, Rps8, Nme2, Fuca1, Pmpca, Man2c1, Arhgef12, Gsta2, Tsen34, Tmem176a, Cavin3, Sdf4, Wbp1l, Xylb, Itih4, Spp2, Mat1a, Ndufb5, C2, Ap2m1, Rpl12,
Gars1, Diaph1, Polg2, Vtn, Pigr, Stx5, Pxmp4, Grhpr, Cope, Atp5po, Fads2, Lhpp, Rbis, Mfsd2a, Masp2, Pts, Fbxw5, Cfl1, C7h8orf82, Use1, Papss2, Aspg, Atp5f1d, Clk4, Gchfr,
Rbbp7, Prph, RGD1564906, Sars1, Urah, Gda, Dusp2, Rpsa, Gstp1, Babam1, Ttc1, Atp1b1, Cox19, Klf9, Decr1, Gmppa, Zfand6, Vdac3, Gcgr, Proc, Mrpl27, Scn4a, Psma4, Acta2, Abcb6,
Slc25a25, Emc10, Rpl32, Macrod1, Cyp7a1, Dnlz, Rps15, Fcna, Ncln, Psmd2, Cyp4f6, Laptm4b, Glod5, Ephx2, Akr1a1, Nlgn2, HSD3B, Dyrk2, Cops6, Itpa, Mrpl16, Nfib, Hspa5, Trappc1, Hmgn1,
Comtd1, Rps6, Cisd3, RGD1309362, Akap17a, Ndufa5, Csad, Flna, Arl8b, Slc6a13, Tst, Adsl, Naxe, Rfc1, Kars1, Pfkfb1, Atp5mf, Vps51, Nptxr, Pecr, Ca3, Park7, Tnfsf12, Psma6, Exosc5,
Uqcrh, Pc, Asgr1, Sgta, Etfb, Oas1k, Wdr83os, Slc22a7, Rpl29, Ncoa1, Fahd2a

Down-regulated or lower (289):
Aadac, Aadat, Abhd14b, Acaa1b, Acaa2, Acadm, Acly, Acox1, Acsl1, Acsl4, Adh1c, Adhfe1, Adi1, Adss2, Adtrp, Auh, Agxt2, Ahcy, Akr1c14, Akr1d1, Aldh3a2, Aox1, Apoc1, Apoe, Tat,
Atp5f1a, Atp5mc2, Atp5mc3, Atp5pb, Azgp1, Baat, Bcap31, Bcas2, Bet1, Bkgd, Bola3, Bri3, C18h18orf32, C1h19orf12, C4bpa, C9, Calm2, Cbr4, Ccdc47, Cd1d1, Cd302, Cdh1, Cdo1, Cela1, Cept1,
Ces1c, Cfi, Chpt1, Cisd1, Cmbl, Cmpk1, Comt, Copa, Copb2, Cops9, Cox5a, Cp, Cpb2, Cpeb4, Cpq, Creg1, Crot, Cstb, Cth, Ctsc, Cxcl12, Cyb5a, Cycs, Cyp1a2, Cyp2a2,
Cyp2c11, Cyp2c22, Cyp2e1, Cyp3a18, Cyp3a23-3a1, Cyp51, Dhtkd1, Dio1, Dmac1, Dmgdh, Dnaja2, Uox, Dpyd, Dpys, Dstn, Ebp, Echs1, Eci3, Ehhadh, Ethe1, Fabp7, Fads1, Fasn, Fbp1, Fgb,
Fh, Fmc1, Fmo5, Ftcd, Fth1, G0s2, G6pc1, Gamt, Gdi2, Gfm1, Gk, Gls2, Gnb1, Gnmt, Gnpnat1, Golga7, Gstm1, Gsta3, Gucy1b2, Gusb, Hacd2, Hacl1, Hadh, Hadhb, Hao2, Hibadh,
Hikeshi, Hnrnpk, Hp, Hprt1, Hrg, Hsbp1, Hsd17b12, Hsd17b6, Hspa8, Hspb8, Hspe1, Iah1, Ibsp, Igfbp3, Insig2, Itm2c, Kank1, Kat2b, Kdelr2, Pnp, Kynu, Lamp2, Lamtor1, Lcat, Ldha,
LOC120101643, LOC685548, Lyve1, Mal2, Manf, Maob, Map2k5, Marchf6, Mat2b, Mcee, Me1, Mgst1, Mpc1, Mrfap1, Mrpl15, Mrpl53, Msmo1, Mtch2, Nae1, Ndfip1, Ndufb11, Nedd4, Nfe2l2, Nipsnap1, Nit2,
Nnt, Npm1, Nsdhl, Nudt7, Orm1, Ostf1, Otc, P4hb, Pah, Pbld1, Pcbp1, Pcca, Pck1, Pgk1, Pgrmc1, Pgrmc2, Phb2, Plaa, Plg, Pnrc1, Pole4, Pon1, Pon2, Ppa1, Ppif,
Ppp1cb, Ppp1r3c, Prdx1, Prkd3, Prodh1, Psma1, Psma5, Psmd5, Rcl1, RGD1565157, RGD1565889, Rheb, Rida, Rmnd5a, Rnase4, Rnf5, Rnls, Rpl10, Rpl6, RT1-Da, Sc5d, Sccpdh, Scp2, Sdcbp, Sdhd,
Sec11a, Sec23b, Selenbp1, Selenof, Selenop, Serp1, Serpina10, Serpina3m, Serpind1, Sert1, Shmt2, Sigmar1, Slc10a1, Slc19a2, Slc25a3, Slc27a2, Slc2a2, Slc37a4, Slco2b1, Smim14, Smim7, Snw1, Snx3, Sod2, Spcs3,
Sptbn1, Srd5a1, Srsf11, Srsf5, Stac3, Sub1, SULT1C1, Sult1e1, Sult2a1, Swi5, Sypl1, Tbca, Tfrc, Timm23, Tm4sf4, Tm9sf2, Tmed2, Tmed7, Tmem14c, Tmem256, Tmpo, Tmt1a, Tram1, Tsc22d1, Tspan12,
Ttn, Txn1, Txndc12, Ubqln1, UGT1A6, Ugt2b15, Upb1, Uqcrc2, Uso1, Vdac2, Vps29, Zfp36l1, Zfyve21

Set: Triacetin-1200 mg/kg in CMC-Rat-Liver-3d
